# CC-03-PW00_0.01uM

Organism: Homo sapiens
Source: Harmonizome dataset NIBR DRUG-seq U2OS MoA Box Gene Expression Profiles
Set type: drug perturbation
Association: gene-drug perturbation associations by differential expression of gene following drug perturbation
Measurement: gene expression by RNA-seq

Dose=0.01uM, (S)-1-(6-Chloro-1-isobutyl-3,4-dihydro-1H-pyrido[3,4-b]indol-2(9H)-yl)-3-(4,4-difluoropiperidin-1-yl)propan-1-one, Antimicrobial;Inhibitor of pyrimidine biosynthesis targeting DHODH (Novartis, 71553607)

Decreased expression (1):
EIF3C

Link: https://pubchem.ncbi.nlm.nih.gov/compound/71553607
